# DNMT1 KO MOUSE GSE31626 CREEDSID GENE 1237

Organism: Mus musculus
Source: Enrichr library TF Perturbations Followed by Expression
Set type: genes differentially expressed after knockdown, knockout, mutation or overexpression of the named gene
Resource: http://www.ncbi.nlm.nih.gov/geo/

Up-regulated or higher (224):
Zcchc7, Nnt, Id2, Mccc1, Ypel5, St8sia4, Ift38, Eef2, Furin, Dnajc7, Rbm7, Kdm3b, Ash2l, H3f3b, Eid1, Tmem63a, Mcm3ap, Emid1, Cpsf4, Trip6, Prpf39, Stk17b, Marcksl1, Ccnd1, Pisd,
Rnps1, Rplp1, Rps23, Paip2, Nfkbia, Ctsl, Exoc6, Cd300lf, Samsn1, Ier3, Zfp36, Atg10, Plp2, Flt3, Cdk9, Spint2, Arap2, Dusp6, Hnrnph1, Ints6l, Hmgxb4, Pnpla7, Rbm3, Baz2b, Retreg1,
Hnrnpk, Arl8a, Mycn, Mpeg1, Xist, Chd7, Lyn, Gsn, Kifap3, Ptprc, Gdpd3, Il12a, Ctss, Fpr2, B2m, Rps9, Ubc, Rnf149, Setd6, Ubald2, Cox7a2l, Slc2a9, Nek9, Satb1, Lcn2,
Itga4, Snhg8, Rpl22l1, Nfil3, Pmaip1, Ampd2, Zmynd11, Glul, Cpa3, Rack1, Cd33, Ddx50, Vps4b, Tmprss3, Snord47, Srsf6, Pxn, Selenop, Ddx6, Midn, Rpl5, Runx2, Tmem243, Prickle3, Sema4d,
Slc15a2, Hhex, Chchd2, Sgk3, Serinc3, S100a6, Lyst, Rnf130, Il7r, MT2A, Tmem161a, Eif5, Fbxo22, Nlgn2, Rps14, Rps24, Rps20, Btg1, Ifitm2, Slc38a2, Hes6, Itm2b, Mast3, Sinhcaf, Prdx2,
Cdk6, Pink1, Limd2, Raly, Ebag9, Arpc2, Chst15, Cited2, Ncf2, Rcn1, Hnrnpul1, Smim14, Pdk1, Dhrs3, Penk, Cnn3, Fbp1, Ripor2, Ift57, Epha7, Cirbp, F13a1, Sqstm1, Fth1, Il16,
Col19a1, Adrb2, Trim59, Clec4d, Ifngr1, Aim2, Arglu1, Rpl13a, Chdh, Ddx5, Ywhaz, Gsr, Wasf2, Tomm20, Eif4a2, Eef1b2, Rnf44, Pabpn1, Tpt1, Eef1a1, Mmp9, Rpl39, Rnf38, Elf4, Zfand5,
Rps10, Picalm, Itch, Dab2ip, Ero1a, Sgk1, Klhl24, Txnip, Hmgb3, Ltf, Mef2c, Cd81, Leng8, Klf10, Rpl4, Rps15a, Fus, Akap8, Amd1, Litaf, Clk1, Slc44a2, H1f0, Ddit4, Fn1,
Pkm, Fnbp4, Il17ra, Sumf1, Rps13, Zfp36l2, Ccnd2, Lbr, Trps1, Gdi1, Higd1c, Rbms1, Elk3, Irf1, Sat1, Tsc22d4, Rapgef3, Mcl1, Atp1b3, Ramp1, Tcf4, Fyb1, Dhx9, Rps27a

Down-regulated or lower (292):
Mcm5, Lmnb1, Lgals1, Daglb, Acot9, Myl6, Gfi1, Bcap31, Rexo2, Rsl24d1, Smdt1, Acyp1, Dio2, Adgrl4, Flna, Rpl41, Ndufa8, Dbi, Ckap4, Cetn3, Cebpa, Ifrd2, Pet100, Nme1, Mrpl18,
S100a10, Stmn1, Eno1, Atp5mc3, Ezh2, Cnn2, Sod1, Nuf2, Ctsg, Cycs, Pfn1, Emp3, Anapc13, Cox7a2, Nucb2, Atp5f1b, Cd24a, Hk2, Znhit1, Bag1, Rpa1, Etfa, Usp24, Dynlrb1, E2f8,
Psmd5, Fut8, Dnajc9, Ndufa3, Vkorc1, Lst1, Mlec, Cap1, Slpi, Mtmr9, Pebp1, Rps27l, Phf5a, Nup210, Papss2, Dnmt1, Cenpe, Dynll1, Cox5b, Lig1, Cyba, Arpc3, Actb, Hspa5, Ndufa13,
Hdc, B4galt6, Ucp2, Sh3kbp1, Anapc15, Erp29, Tmco1, Manf, Atp5pd, Cndp2, Mrfap1, Csrp1, Tagln2, Tipin, Elane, Creld2, Dapp1, Adgre1, Anxa3, C3, Ube2c, Mki67, Uba5, Dut, Edf1,
Il31ra, Atp5if1, Vrk1, Prelid3b, Gtf2f2, Grn, Ahcy, Cacybp, Ppa1, Aldoa, Aldh9a1, Stk16, Pcbp1, Dnajb11, Slbp, Plac8, Mad2l1, Atp5f1e, Cct7, S100a8, Mcm7, Gpx1, Hnmt, Prg3, Csgalnact2,
Ppp1ca, Ms4a3, Spcs3, Sdf2l1, Cdc123, Med21, Krtcap2, Snrpd2, C1galt1c1, Hsph1, Psmb4, Actg1, Gins1, Rpn2, Nap1l4, Hp, Erh, Ndufs6, Tmsb10, Fxyd5, Lima1, Hsp90b1, Ndufa2, Hmgb2, Rpl36al,
Cks1b, Ptges3, Polr2l, Tacc3, Akr1a1, Ccna2, Ran, Ctse, Arap3, Nudc, Rnaseh2c, Mpo, Irf8, S1pr4, S100a9, Sem1, Ndufa1, Tfec, Tuba1a, Cotl1, Psmb2, Calm1, Tecr, Nudt1, Birc5,
Mylk, Gng10, H1f4, Pdia4, Uap1l1, Prtn3, Mcm6, Gstm1, Ptgr1, Hat1, SIGLEC5, Atp6v1c1, Nup107, Hsdl2, Srgn, Oxnad1, Eef1d, Nsmce1, Lamp1, Cox6b1, Mien1, Cfdp1, Ndufa9, Itgb7, Pgam1,
Appl1, H3c2, Nt5dc2, Atp5pf, Kif11, Lypla2, Vim, Rrm1, Gatm, Hspa4, Gria3, Ldha, Pgd, Selenot, Ssrp1, Magt1, Ranbp1, Eif2s2, Oxct1, Clta, Cst3, Psma7, Mrpl16, Lap3, Tcp1,
Top2a, Psmd14, Sec61g, Dram1, Hspe1, Ncapg, Tmsb4x, Prim1, Ift20, Cldn15, Acsl5, Fam107b, Ctsh, Jun, Serf2, Stt3b, Rpn1, Atp5mf, Gm2a, Ifi30, Tmbim6, Vdac3, Prg2, Ndufb10, Fkbp2,
H2bc13, Park7, Prom1, Hnrnpab, H4c3, Etfb, Vcp, Exosc7, Ndufs5, Nkg7, Nup93, Dpy30, Esyt1, Flot2, Npc2, Tnfsf13, Pcna, Hexa, Psmc3, Anxa1, Hnrnpf, Ndufb7, Anxa5, Hspd1, Gapdh,
Sh3bgrl3, Tpm4, Tomm6, Polr2h, Kdelr2, Khk, Micos10, Vat1, Cerk, Ddx39a, Gpx3, Cox6a1, Sgpp1, Syce2, Emg1, Cdk1, Rrm2

Study: GSE31626
